CPC006 HT29 6H-akt inhibitor iv-10.0
Homo sapiens, Enrichr library LINCS L1000 Chem Pert

Set type: genes differentially expressed after treatment with a drug or compound
Resource: https://clue.io/

Up-regulated or higher (163):
ACO2, ACP1, ACSF2, ACTL7B, ACTL8, ADCY2, ADH5, AK2, AKR1A1, AKR1C2, ALDH1L1, ALDH7A1, ANP32A, ANXA4, AP2S1, APOE, ARID5B, ASB4, ASMTL, ASRGL1, ATP11A, ATP11B, BAP1, BCL2L14, BOP1,
BTBD2, C1QA, C1QB, C2CD5, C5, CA14, CACNA2D2, CACYBP, CALM3, CALU, CAPN10, CBLL1, CCDC144A, CCL25, CD244, CD40, CDC14A, CDC40, CDH3, CDHR1, CEP76, CEP83, CLEC4A, CNTN1, COL1A1,
COL8A2, COQ8A, COX16, CPD, CPS1, CPS1-IT1, CRCP, CRTC3, CRY2, CT62, CTTN, CZIB, DCAF10, DIAPH1, DICER1, DNAH9, DNMT3L, DPM2, DRD2, DSG2, DTL, DUSP5, DYNC2LI1, DYNLT1, EIF1AX,
ENTREP3, EPN2, EPOR, EPS8L1, ERAP1, ERLIN1, ESR1, EZH1, FAM149B1, FBXL12, FBXL6, FBXO9, FCAR, FOXC2, FOXI1, FOXRED2, FSCN1, GABRB3, GPD2, GPER1, GRID2, GRIK1, GTSE1, HADH, HAUS5,
HEY1, HIGD1B, HIGD2A, HNF4G, HSD17B11, HSP90B1, INF2, ITGA4, ITPR1, IVNS1ABP, JPT2, JUN, KLHL21, KXD1, MAIP1, MAP3K7, MARS1, MEAK7, MNAT1, MPIG6B, MVB12B, NALF1, NOP14-AS1, PAX4, PCDH7,
PCGF2, PHGDH, PKP3, PLCE1, PLS1, POLD4, PPARG, PPFIBP1, PRKAG2, PTK2B, RBM15B, REG1CP, RFC2, RPA2, RRP8, SLC19A4P, SLC27A3, SMC1A, SNCA, SORBS3, SSBP2, STUM, STX1A, SYK, TCERG1,
TKFC, TLCD3A, TRIM13, UBQLN2, VWA7, XPNPEP1, ZNF586, ZNF783, ZNF787, ZNF79, ZNHIT2, ZNHIT3, ZNHIT6

Down-regulated or lower (46):
- KIAA0509
- ACOT7 (acyl-CoA thioesterase 7)
- MRPL15 (mitochondrial ribosomal protein L15)
- COPB2 (coat protein complex I subunit beta 2)
- IPO13 (importin 13)
- CXCR1 (C-X-C motif chemokine receptor 1)
- IGSF3 (immunoglobulin superfamily member 3)
- HSPA1A (heat shock protein family A (Hsp70) member 1A)
- LHFPL6 (LHFPL tetraspan subfamily member 6)
- GSPT1 (G1 to S phase transition 1)
- NRAS (NRAS proto-oncogene, GTPase)
- DICER1 (dicer 1, ribonuclease III)
- ADAM5 (ADAM metallopeptidase domain 5 (pseudogene))
- ZNF83 (zinc finger protein 83)
- PLCB3 (phospholipase C beta 3)
- FXYD7 (FXYD domain containing ion transport regulator 7)
- ALOX5AP (arachidonate 5-lipoxygenase activating protein)
- FLAD1 (flavin adenine dinucleotide synthetase 1)
- HS6ST1 (heparan sulfate 6-O-sulfotransferase 1)
- CACNA1I (calcium voltage-gated channel subunit alpha1 I)
- ITCH (itchy E3 ubiquitin protein ligase)
- ACKR1 (atypical chemokine receptor 1 (Duffy blood group))
- ATP5MJ (ATP synthase membrane subunit j)
- NRSN2 (neurensin 2)
- ZNF862 (zinc finger protein 862)
- MTCL1 (microtubule crosslinking factor 1)
- FEV (FEV transcription factor, ETS family member)
- EED (embryonic ectoderm development)
- NR4A3 (nuclear receptor subfamily 4 group A member 3)
- DYNLL1 (dynein light chain LC8-type 1)
- AGER (advanced glycosylation end-product specific receptor)
- NPRL2 (NPR2 like, GATOR1 complex subunit)
- GNAL (G protein subunit alpha L)
- TRMO (tRNA methyltransferase O)
- NPR2 (natriuretic peptide receptor 2)
- GPALPP1 (GPALPP motifs containing 1)
- FGF2 (fibroblast growth factor 2)
- AURKA (aurora kinase A)
- NR3C1 (nuclear receptor subfamily 3 group C member 1)
- BEX4 (brain expressed X-linked 4)
- ICAM3 (intercellular adhesion molecule 3)
- AFF1 (ALF transcription elongation factor 1)
- ILF2 (interleukin enhancer binding factor 2)
- ZNF821 (zinc finger protein 821)
- GATA3 (GATA binding protein 3)
- ATP6V1D (ATPase H+ transporting V1 subunit D)
